# SA-1921085

Organism: Homo sapiens
Source: Enrichr library LINCS L1000 Chem Pert Consensus Sigs
Set type: genes differentially expressed after treatment with a drug or compound
Resource: https://maayanlab.cloud/sigcom-lincs/#/Download

Up-regulated or higher (246):
CALML4, EPHA3, PLA2G15, COL14A1, HOMER3, TSPO, MXI1, SORD, DNAJB1, PIK3C2B, TNNT1, S100A11, BIK, ASPN, ISL1, FDFT1, IDI1, TPSAB1, S100A14, CDC20, IRS2, SQLE, SREBF1, SCD, PENK,
EYA1, TMEM131, SULT1A1, PLEC, NKX2-2, COL10A1, KLF5, ESRP2, BCAS1, MAD1L1, CTSD, YBX3, NOP53, CCL19, TRIOBP, RAB32, SNCA, RAB25, GPX2, LXN, DUSP3, S100P, CFD, NADSYN1, PIR,
CD36, TBL1X, AK1, IGFBP6, PLN, FADS2, SEMA3C, ALCAM, KCNJ15, HSPA2, DHCR7, GLUL, SLC35D2, CAST, TECR, RAB38, UGDH, CNN1, PSCA, CYB561, NDUFB7, MFAP5, PNMA1, HMGCR, GAS6,
SEC31A, CCDC92, NBPF10, ALDH1A1, FTH1, SERF2, NPDC1, CTSK, AREG, PPP2R2A, SPINT1, GALNT3, GALNS, MAP1LC3B, IDH1, ORAI3, ABHD2, CRABP2, APOD, RARRES1, ST6GALNAC2, DNASE1L1, RABGAP1L, TPSB2, PTPN13,
PGLS, CETN2, PLXNB1, SCAND1, ARHGEF4, FBLN1, TOB1, MAGED1, EPHX1, SLC44A4, CXADR, MAF, SH3BP4, LSM5, RAB20, HSD17B7, EEF1D, NPIPA1, NUPR1, SPINT2, MVP, GDF15, CRIP1, GAPDH, KRT18,
LGALS4, TP63, PBX3, RBM39, MLPH, S100A10, ACAT2, ANXA4, SLIT2, CLCA2, TXNIP, AP1G2, SH3YL1, FN1, NDE1, VAT1, UQCRB, NFE2L2, AKR1C2, KRT19, DBI, GNPDA1, AGR2, NSDHL, FIS1,
NRIP1, MBP, PRKCZ, CSRP1, DES, ERBB2, RPS27L, ESRP1, CRISP3, CTBP2, PLEKHF2, MSMO1, COMP, TOX3, ECM1, CDH1, RAB4A, SLC16A6, FBXW4, BGN, PYCARD, CYP51A1, DDIT4, PRDX2, NQO1,
SLC24A3, FOXA1, NPC2, FLNA, PBX1, SPINK1, CD9, DYNC1LI2, NOTCH1, NFATC3, CPA3, PATZ1, CPT1A, GSN, ZMYM2, GOLM1, TGFBR2, TOM1L1, EBP, DCN, ATP5F1E, WFDC1, GNG11, DEFB1, RABEP2,
FDPS, SERINC5, CDS1, MICAL2, MYH11, MYB, LAMP1, NR2F6, JAG1, EPCAM, CCNI, PPIB, ADGRG6, LSS, OLFM4, DECR1, ACSL3, CSTB, S100A8, PPP3CA, ADO, SMPDL3A, SLC2A6, MXRA7, SLC2A10,
SLC7A11, MAPKAPK3, SSH3, TM7SF2, ELOVL6, ADH1C, PRR14, GPNMB, ALDOA, MITF, AFF1, MYO1D, VAMP8, ADIRF, GPR137B, INSIG1, CPNE1, SSR4, S100A6, PERP, ATP9A

Down-regulated or lower (243):
GLS EPHB2 SUB1 REXO2 NREP PTGER3 TMEFF1 GTPBP8 CHRNA9 STK17A ELP1 STK38L SLC1A3 POP5 RHOBTB3 CPB1 GIMAP4 PARP12 HERC5 CHEK1 APOBEC3B LGMN COL1A2 RRAS2 TMEM158
CD2 SMC2 PODXL CNN3 PCSK1 CFI RAD51AP1 SOD2 STAR MICB SCN3A CHN1 GLIPR1 SRGN CSRP2 SLC16A1 LYRM4 LRP4 PRAME COL3A1 PRPF4 NXT2 PLCB1 PRPF19 GMNN
LRRC17 CYBC1 PLA2G4A BPHL ENPP2 IDH3A NOLC1 PRIM1 WWTR1 TSPAN12 DIRAS3 ATP13A3 RPA3 HILPDA UCHL1 PSMB9 GAP43 CST1 COMMD10 MMP1 RAD23B GJA1 USP1 CD48 CDC7
PLAGL1 FAM184A C1S STX1A HLTF CTH ARHGEF3 CHI3L1 CP RHOH NCALD DONSON ADM TEK VLDLR CDH2 LMO4 PSIP1 DCPH1 ACTL6A ELK3 EED GFPT2 HAPLN1 CDO1
FXYD6 LPXN KIF15 SPARCL1 TMSB15A PCNA MAGEA3 NRN1 NEUROD1 NRCAM CDKN2C EPB41L2 TNFSF10 DNTT CNPY3 IQGAP2 NLRP2 PFDN6 LAMP5 PLSCR4 PRKD3 RBP1 DPP4 NT5DC2 CSGALNACT1
TRAPPC3 MRPL20 NUP205 NEDD9 SLC26A2 DNAJA3 ZIC1 CMTR1 P3H2 LAMP3 ZNF589 KLHL21 GGH DNAJB6 SNRPB ADGRL2 SDC2 CHI3L2 CCDC86 SLC7A5 POLE2 MFNG ZBTB20 BCAT1 RNF167
MRPL12 SACS ATP2B2 GBP1 INA GPRC5B ELOVL5 SLC29A1 ACAD8 RASGRP1 CANT1 DMD ATF3 PSMD3 USP18 PLOD2 ADGRF5 LAP3 SERPINE1 ZEB1 DEPP1 ITM2A GOLT1B CD59 GRIA2
CYP26B1 DPYD KLHDC8A TSPAN7 LRRN3 CHL1 SLC35G2 TSPAN13 FOSB DLST LOXL2 BMP7 ARF3 TMED9 SNAP25 RPP40 NUP37 MAGEH1 NAP1L3 NR3C1 CTPS1 ADAMTS5 EMX2 RFTN1 SELENOF
FOLR1 CCDC47 MSH2 IGFBP1 KNTC1 NAV3 TUBB2B LMNB1 ACADM PROM1 IGF2BP3 B3GNT2 ELOVL2 MAGEA6 CHMP5 TUBB2A MPPED2 SUPT4H1 ADAM19 PDZD2 SRPX2 SLC39A14 YKT6 RGN BAALC
THSD7A PWP1 SMARCA1 TRMT13 NETO2 PPP2R1B ZFPM2 TSPAN6 SPTSSA OXTR BAG2 CADM1 EIF5A OPN3 TMCO1 COG5 EDNRB SNX10
